Organism: Homo sapiens
Source: Harmonizome dataset Tahoe Therapeutics Tahoe 100M Perturbation Atlas
Set type: drug perturbation
Association: gene-drug perturbation associations by differential expression of gene following drug perturbation
Measurement: gene expression by RNA-seq

Increased expression (100):
HSP90AA1, GAPDH, GBE1, TPT1, RPS6, ZSWIM6, MT2A, RPS8, EEF2, ITGA2, INTS6, SPTAN1, RPS12, RACK1, WWOX, CEMIP2, APLP2, LOC102724023, POTEF, ENO1, MACROD2, RPS2, RPS3, HSP90AB1, LRRC23,
ACTG1, SET, EIF4G2, HOMER1, RPL26, RPS17, PABPC1, RPL7, CRIM1, SLC12A2, RPL37A, DNAJA1, SGMS2, EIF1, ANXA2, TPI1, PIK3R3, VCL, RPL36, DDX5, RPL12, RIPK1, B2M, STAT1, PARD3B,
CALM1, DNAJC5, S100A10, RPL4, RPL8, EPB41L5, RPL32, SERPINB1, FAF1, IPO7, CLU, RPL23, RPLP0, ASAP1, EIF2AK2, HMGA1, FHIT, RPS27, PTPN11, AKAP12, RPL18, IMMP2L, SKP1, RPL19, EFNB2,
PRKDC, PCDH7, PDIA4, EIF4A3, EIF4A2, GPHN, NDUFAF6, GLS2, KIF5B, CHRM3, RPL9, RPS11, RPL31, IFITM3, TJP1, PA2G4, RPL35, KDM3B, ARIH1, HLA-B, ITGA6, PPP1R13B, UBC, CTSB, RPL37

Decreased expression (100):
P4HB, FAT1, PTMA, NDRG1, HSP90B1, TBC1D22A, ERO1A, SCD, HSPA5, ERRFI1, DSCAM, ZCCHC7, SETD5, RAD51B, GOLGA4, DLG1, RBPJ, LRBA, ARF4, NFAT5, ANKRD11, TPM4, FDPS, CNOT2, MON2,
NF1, TNKS, BIRC6, SRRM2, SMG1, MYH9, MBD5, SRP54, LCORL, ZNF638, DDX17, HOOK2, COPB1, PAN3, SUCO, AKAP9, PGK1, PRELID2, FLNB, NPEPPS, PRAG1, PHLDA1, CTBP2, CD2AP, SLCO1B3,
SCARB1, CANX, COPB2, JMJD1C, WSB1, FHIP1A, WASF2, TMEM41B, INSIG2, KDM4C, TTC3, PIK3C2A, HSPA9, AP3B1, STRN3, RAD21, COPA, PKM, GOLGA2, MYOF, PTK2, MGAT5, TEAD1, SEC31A, MINDY2,
ACBD3, PATJ, HDLBP, ZNF292, HMBOX1, PNISR, IARS1, PCBP2, FTH1, MORF4L2, GFPT1, LCOR, GLG1, ATM, KMT2E, CDK19, MSI2, TAX1BP1, BRWD3, ESYT2, KMT2C, KDM3A, UACA, SOS1, APBB2

Gene list: 9-ING-41_HCT15
9-ING-41 perturbation in HCT15 cell line (Tahoe Therapeutics)
